# MAML3

Organism: Homo sapiens
Source: Harmonizome dataset CM4AI KOLF21J CRISPRi Gene Perturbation Atlas
Set type: gene perturbation
Association: gene-gene perturbation associations by differential expression of gene A following perturbation of gene B
Measurement: gene expression by RNA-seq

mastermind-like 3 (Drosophila).  (NCBI Entrez Gene Database, 55534)

Increased expression (252):
GPR55, SULT1A4, TUBB1, OPRL1, CCL3L3, MFAP5, PSENEN, HECTD3, GIMAP8, ALPK2, TCAF2, PAX3, HBA1, MC4R, CRB1, ZFP57, FOXA1, CNTNAP4, TM4SF20, ADTRP, WT1, LRRC55, MUC5B, SLC39A4, PTGER3,
ARRDC4, FGF6, ST8SIA4, NR2F2, WFDC13, AREG, KRTAP9-9, IL33, TNS2, SHBG, GREM1, TECTB, TLDC2, CD68, DLX4, TCP11, RIMBP3C, MYO1G, CPLX4, TNFSF4, SERTM1, GAD2, SPAG8, TGM7, ZNF492,
LOC124909439, TRAPPC3L, FMO3, FMOD, APOBEC3G, PAPOLB, LY6K, SDR16C5, LRRN4CL, DLK2, ACE2, YPEL4, GBP6, CIMAP2, LIPT2-AS1, ACP7, SERTM2, PEAK3, ACP4, GASK1B, PLAAT4, NIBAN3, ANGPTL8, TAS1R1, FGFBP1,
OVOL1, GGTLC1, TMEM95, IZUMO4, ATP13A5, OR2A25, CFHR5, ELF4, CST11, SELPLG, CARD18, ARL5C, CFAP99, SPDYE16, C1QTNF9, GLP2R, IL4, OR11A1, OLAH, KCNG2, THPO, AKR1D1, CLDN9, FAM167A, TFAP2B,
LRRIQ3, KLF2, CBX8, SEL1L, DRD2, LMOD2, MUC17, SYT15, QNG1, GSTT2B, EFCAB9, FNDC8, AKR1B15, APLNR, RFX8, RGS11, NLRC3, CEBPE, AMIGO1, C20orf144, SVOP, LGALS14, SLC25A34, MEIS3, OTP,
CASQ1, CLEC18A, GOLGA8K, GOLGA8R, DPH1, SLC6A20, GPR68, SAMD5, ZC3H11D, MAP6, CHST5, CFAP61, ZC3H12D, ZNF750, TPTE2, SLC36A3, OR9Q1, C3orf49, TCF21, CARNS1, NUTM2B, SLC28A1, PTCRA, TBC1D28, NUTM2F,
LY6G5C, RNF224, ACKR1, POU3F2, DUOXA1, C5AR2, PSMA8, CARD9, ZMYND15, SCGB1A1, GH2, HSPB9, SLITRK6, APOL1, FUT6, OMG, C11orf52, IFIT5, SLC17A9, PRB2, CDC25B, RNF126, FBXW10B, CROT, TRIM62,
TLCD3B, MED13, RBMXL1, ACADSB, SHANK2, RALGPS2, UBE2D2, BRD3, ABR, ACAP2, LTBP4, DDX4, CCDC40, HS6ST2, LEF1, LRMDA, RABEPK, RENBP, UNC119, ARPC5L, TIAM2, GSN, TRMT9B, ZNF24, MINDY3,
HJV, LRRC38, SDR42E2, HYOU1, CCDC14, PLPBP, PRKCSH, EMC8, IRF3, SLC22A4, PRIM1, PATL2, NPM2, POU6F1, EP400, SCYL2, LRRC40, TUBGCP3, PUM1, SLC12A9, TRAPPC13, TTC9, HSD17B12, FNIP2, CDKN2D,
DMPK, TSHZ3, ENOX1, WBP2, RPL31, PLD2, SYNRG, LYSMD1, PREX1, LRRC49, CTNNBIP1, FIP1L1, TAOK2, CPNE2, SIK3, GATB, CTDP1, KDM5B, FAM13A, GEMIN2, RALBP1, GPALPP1, RAB15, DYRK1A, SKI,
NIPSNAP1, UCK1

Decreased expression (137):
- ART5 (ADP-ribosyltransferase 5)
- FBXL7 (F-box and leucine rich repeat protein 7)
- SYNPO2 (synaptopodin 2)
- KLK13 (kallikrein related peptidase 13)
- ADAM15 (ADAM metallopeptidase domain 15)
- TCL1B (TCL1 family AKT coactivator B)
- GSTM3 (glutathione S-transferase mu 3)
- GFI1B (growth factor independent 1B transcriptional repressor)
- ARGFX (arginine-fifty homeobox)
- ACOT12 (acyl-CoA thioesterase 12)
- MAPK8IP2 (mitogen-activated protein kinase 8 interacting protein 2)
- MYOCOS (myocilin opposite strand)
- SP100 (SP100 nuclear body protein)
- CACNG2 (calcium voltage-gated channel auxiliary subunit gamma 2)
- CPLX1 (complexin 1)
- TRPA1 (transient receptor potential cation channel subfamily A member 1)
- PCDHGB6 (protocadherin gamma subfamily B, 6)
- RBM44 (RNA binding motif protein 44)
- KCNT1 (potassium sodium-activated channel subfamily T member 1)
- PGAM2 (phosphoglycerate mutase 2)
- CTRL (chymotrypsin like)
- MYCT1 (MYC target 1)
- SLC23A3 (solute carrier family 23 member 3)
- TRPV6 (transient receptor potential cation channel subfamily V member 6)
- GUCY2F (guanylate cyclase 2F, retinal)
- ANKK1 (ankyrin repeat and kinase domain containing 1)
- CD7 (CD7 molecule)
- ETV7 (ETS variant transcription factor 7)
- GIPC3 (GIPC PDZ domain containing family member 3)
- TFEB (transcription factor EB)
- HTR1A (5-hydroxytryptamine receptor 1A)
- PCDHGA3 (protocadherin gamma subfamily A, 3)
- ISL2 (ISL LIM homeobox 2)
- TEKTIP1 (tektin bundle interacting protein 1)
- VWA3A (von Willebrand factor A domain containing 3A)
- GLRB (glycine receptor beta)
- DNAAF8 (dynein axonemal assembly factor 8)
- IGSF6 (immunoglobulin superfamily member 6)
- P2RY13 (purinergic receptor P2Y13)
- TMEM139 (transmembrane protein 139)
- ZBTB7B (zinc finger and BTB domain containing 7B)
- ADRA2B (adrenoceptor alpha 2B)
- ZCCHC17 (zinc finger CCHC-type containing 17)
- ROMO1 (reactive oxygen species modulator 1)
- NKTR (natural killer cell triggering receptor)
- CDAN1 (codanin 1)
- DXO (decapping exoribonuclease)
- SLC67A1 (solute carrier family 67 member 1)
- ZNF688 (zinc finger protein 688)
- PSMB9 (proteasome 20S subunit beta 9)
- ZNF595 (zinc finger protein 595)
- H2AC6 (H2A clustered histone 6)
- SH2D5 (SH2 domain containing 5)
- KIFC2 (kinesin family member C2)
- ATRNL1 (attractin like 1)
- LRP1B (LDL receptor related protein 1B)
- THUMPD2 (THUMP domain 2 tRNA and snRNA guanosine methyltransferase)
- ARL16 (ARF like GTPase 16)
- CDCA7 (cell division cycle associated 7)
- GLIS2 (GLIS family zinc finger 2)
- AMMECR1 (AMMECR nuclear protein 1)
- INO80C (INO80 complex subunit C)
- TMEM131L (transmembrane 131 like)
- LRATD1 (LRAT domain containing 1)
- KCTD12 (potassium channel tetramerization domain containing 12)
- PILRA (paired immunoglobin like type 2 receptor alpha)
- ATP1B2 (ATPase Na+/K+ transporting subunit beta 2)
- ODAD4 (outer dynein arm docking complex subunit 4)
- MAPK1 (mitogen-activated protein kinase 1)
- SAXO1 (stabilizer of axonemal microtubules 1)
- BCORL1 (BCL6 corepressor like 1)
- TTYH2 (tweety family member 2)
- H4C2 (H4 clustered histone 2)
- CYTIP (cytohesin 1 interacting protein)
- ILK (integrin linked kinase)
- SULT1C4 (sulfotransferase family 1C member 4)
- FGF8 (fibroblast growth factor 8)
- WDR5B (WD repeat domain 5B)
- PRELID2 (PRELI domain containing 2)
- PITPNM1 (phosphatidylinositol transfer protein membrane associated 1)
- PXMP4 (peroxisomal membrane protein 4)
- ZFP1 (ZFP1 zinc finger protein)
- WDR20 (WD repeat domain 20)
- DKKL1 (dickkopf like acrosomal protein 1)
- ATP5F1B (ATP synthase F1 subunit beta)
- SPACA6 (sperm acrosome associated 6)
- CCNB1IP1 (cyclin B1 interacting protein 1)
- CKB (creatine kinase B)
- MAML3 (mastermind like transcriptional coactivator 3)
- DRC10 (dynein regulatory complex subunit 10)
- DPP6 (dipeptidyl peptidase like 6)
- ZNF85 (zinc finger protein 85)
- TMC4 (transmembrane channel like 4)
- OTOG (otogelin)
- RFC5 (replication factor C subunit 5)
- ZNF251 (zinc finger protein 251)
- CDC23 (cell division cycle 23)
- MINPP1 (multiple inositol-polyphosphate phosphatase 1)
- DZIP1 (DAZ interacting zinc finger protein 1)
- CDCA7L (cell division cycle associated 7 like)
- MYL9 (myosin light chain 9)
- PCDHA9 (protocadherin alpha 9)
- CARNMT1 (carnosine N-methyltransferase 1)
- ZFP69 (ZFP69 zinc finger protein)
- MSL1 (MSL complex subunit 1)
- SLC39A13 (solute carrier family 39 member 13)
- FAM78A (family with sequence similarity 78 member A)
- PWWP3B (PWWP domain containing 3B)
- DTWD1 (DTW motif tRNA-uridine aminocarboxypropyltransferase 1)
- MTLN (mitoregulin)
- UFM1 (ubiquitin fold modifier 1)
- ALKBH5 (alkB homolog 5, RNA demethylase)
- A4GALT (alpha 1,4-galactosyltransferase (P1PK blood group))
- CYP7B1 (cytochrome P450 family 7 subfamily B member 1)
- SEC61A2 (SEC61 translocon subunit alpha 2)
- JSRP1 (junctional sarcoplasmic reticulum protein 1)
- FAM163B (family with sequence similarity 163 member B)
- FPGT (fucose-1-phosphate guanylyltransferase)
- LTB4R (leukotriene B4 receptor)
- IFT52 (intraflagellar transport 52)
- TRABD (TraB domain containing)
- CNMD (chondromodulin)
- JPT1 (Jupiter microtubule associated homolog 1)
- ECI1 (enoyl-CoA delta isomerase 1)
- SYAP1 (synapse associated protein 1)
- CD82 (CD82 molecule)
- TOB1 (transducer of ERBB2, 1)
- P4HA2 (prolyl 4-hydroxylase subunit alpha 2)
- GPA33 (glycoprotein A33)
- PRR14L (proline rich 14 like)
- EYS (EGF-like photoreceptor maintenance factor)
- PLTP (phospholipid transfer protein)
- ZHX2 (zinc fingers and homeoboxes 2)
- CEP192 (centrosomal protein 192)
- SLC2A11 (solute carrier family 2 member 11)
- AMIGO2 (adhesion molecule with Ig like domain 2)
- SPRED2 (sprouty related EVH1 domain containing 2)
